Organism: Mus musculus
Source: Enrichr library Drug Perturbations from GEO
Set type: genes differentially expressed after treatment with a drug or compound
Resource: http://www.ncbi.nlm.nih.gov/geo/

Up-regulated or higher (327):
Snca, Ppp2r3a, 4833428M15Rik, Zfp979, 5730480H06Rik, Zfp975, Slfnlnc, A130004G11Rik, Osbpl8, Serpine1, Lcorl, Zbtb41, Fam216b, H2bc21, Thy1, Cox7a1, Sowahc, Zbtb16, Abi3bp, Il3ra, LOC432459, Cyp4f16, Zfp120, Lgals4, B230214O09Rik,
Ddx3y, Rassf6, 9630019E01Rik, Hc, Iqcg, Tnni3, Smim48, Ncoa4-ps, Tent5c, Ctse, Prss22, 0710001D07Rik, Arrdc3, Ttc9, Abcg8, H2-L, Itih5, Lilrb4a, Sgo2a, Tasor, Gm4983, Uty, Tcea3, Tut4, Nppa,
Lpar4, 9230108I15Rik, Colec10, Ccdc174, Zfp382, Snhg12, Pon1, D630039A03Rik, Atp12a, Ddit4, 5930436O19Rik, Mlf1, Zfp758, Cd3d, Gadd45a, Ccdc68, Prrg1, Zfp146, B130040O20Rik, Pkia, Gm4415, Rock2, A2m, Gbp7, Myl4,
Esf1, Zc2hc1a, AI503316, AA986715, AA407881, Dhtkd1, Gkn3, Fam162b, Ssbp2, Prpf39, F2rl1, H2-T3, B230213L16Rik, Fbxl6, C9orf72, Pof1b, Zfp820, Arhgap5, Isg20, Myh6, Sbf2, Gvin1, Rgl1, D430013B06RIK, GM20034,
Scgb3a1, 5430417C01RIK, Ndrg1, Fnip1, Ppig, Cpt1b, Pabpc4l, Cenpf, 2310008B10Rik, Aldh1b1, Nipal1, Scmh1, Sln, C030026M15Rik, Actn2, Tnni1, Hmgn5, C77805, Kctd12b, Pals1, Abcc6, Vnn1, Cst8, Dock11, D230044B12Rik,
Zfp937, Actc1, Mybpc3, Cep290, D18ERTD232E, Pgm5, Mid2, Kcnj13, Ube3d, Tle2, H2bc4, Prss16, Apol7a, Nipbl, C430002N11Rik, C79607, Zcchc7, Tnnc1, Pln, Cwf19l2, Pcmtd2, AA415038, D830016K09Rik, 2610008E11Rik, AW112010,
Tpr, 5530402H23Rik, Myom2, Ralgapa2, Spta1, Clk4, Agr3, Angpt1, Fgf7, Epha3, Chia1, 3110073H01Rik, D930050J11, Zfp52, BC003331, Cxcl17, Tnnt2, Gcc2, Hspa4l, Rsph4a, Rtkn2, Fam220a, Poglut1, Uprt, Akr1b1,
Akr1c19, Cpa2, GM20249, Gm7072, Gm14399, Chmp1b2, Gm14419, D330040H18Rik, Zfp1006, Gypa, LOC665506, Gjb6, Srl, Gm19966, Lrrcc1, Zfp943, Fcho2, Krt27, H2bc13, Chek2, Zfp654, Zfp960, Armcx1, Cdc14b, Gpbp1,
LOC381765, Myl2, Ccr2, Ccdc169, A130064L14RIK, Ncbp3, Cirsr, Gpbp1l1, Cep55, Lat, 9930017N22Rik, Dleu2, Zcchc9, Tmem267, Cdr2, Sestd1, Lrguk, B230114P17Rik, Nppb, B230337E12Rik, Cap2, Robo2, Zfp62, Hycc2, Slc12a2,
Zfp994, Pla2g4b, Tex15, Klhl30, 1110018F16Rik, Zfp386, Cyp39a1, Tspyl4, Kitl, Ros1, Gm17501, Zfp677, Zfp40, Glo1, Pggt1b, LOC552908, Kcnb1, Mir99ahg, Thoc2, Firre, Myom1, 5830443J22Rik, Nox4, Ankrd1, Igip,
9030425P06Rik, 9030425L15Rik, Lrrc74b, D2Ertd612e, Myl7, Echdc2, Kcnmb2, 6030422H21Rik, Mgst2, Zfp229, Ttc6, Smc4, Zfp946, Zfp354b, Zfp37, Zfp74, Mst1, Swt1, Erbin, Arid5a, AI987944, 1700063H04Rik, Zfp518a, Stk25, Abca1,
Slc47a1, Rock1, Casp8ap2, Zfp1003, GM7111, Slc17a3, Nectin3, Zfp760, Met, Smpx, Ankrd49, Ahsp, Clec1a, Vezt, Acot1, Rbm45, Tbata, Pyroxd1, LOC100504423, Kcnk2, A430081F14RIK, Klhl42, Cd3g, Casq2, Mex3b,
Rag1, Slc16a7, Cntln, Psmc3ip, Arl15, Ccdc162, Csrp3, Stag2, Primpol, Gm14326, Brwd3, Golt1b, BB182297, C130051F05Rik, Hoatz, Tspo2, A130019P10Rik, R74862, Gm14434, Tnfrsf13b, AI594671, Zfp748, Zfp930, Pdk4, 2010315B03Rik,
Myoz2, A930035E12RIK

Down-regulated or lower (273):
C030044M21Rik, Gfra2, GM19270, 2900042A17Rik, Itih3, Tango6, Prx, Shisa6, Thnsl2, Wfdc21, Ca3, Ngp, Cyp2c68, Ccl6, Acta1, Plcg2, Serpinc1, Scube2, Tnnc2, S100a9, C77798, Lipt2, Akr1b7, Apoc2, Gm11772,
Atp6v0e2, Ndnf, Mup7, Camp, Upf1, Hspb2, Rarres1, 5230400M03Rik, Sfrp2, Gjb3, 1700067P10Rik, Trim16, Hpd, Fam167a, Stfa2l1, D15Wsu126e, Angptl3, D4Ertd76e, Fga, Cygb, Apcs, Bst2, Rnu7, Chil3, F2,
Tmem119, Tmem71, GM19831, Gm13238, Entpd8, Pafah2, Hpx, Wdr6, Ces4a, Pfkfb4, Matn2, Rmdn3, Klhl29, Pah, Dubr, Cyp3a11, Rsph9, Serpina1a, Trem3, Apoc3, Lamc3, Timm9, Unc13d, Ttr, Tekt2,
Ahsg, Crygb, E030047P09Rik, Agmo, Upb1, Mmp8, Mylpf, Tekt5, Mat1a, Il33, Afm, Tmem141, Irx2, C8g, D17H6S56E-5, Cps1, Macc1, Mpo, Ftcd, Pla1a, Haao, Fbp1, Spi1, Smpdl3b, Slc25a15,
Igkv6-23, Aadac, C8a, Asgr1, Xdh, Myo1g, Ltf, Exoc6b, Ear1, Tceal7, Cth, Serpinf2, Emc9, D430041D05Rik, Cyp3a41b, Mt2, Cmbl, S100a8, Atp1a2, Ugt2b36, Itih2, Ccn1, Usp38, Clec3b, LOC100504898,
Wnt3a, Ttc36, D17Ertd165e, Gm2590, Lcn2, Etv5, Aldob, Sema4g, Fgg, Uox, Lgals3bp, Stfa3, Olfm4, Apoa1, Rbp4, Fggy, Apoh, Crp, Alg3, Arg2, Ecm1, Tekt4, Zfp653, Calca, Serpina3k,
Pzp2, Rgn, Serpina3m, Adam4, Chrnb1, Olfml3, C4b, Bhmt, Dennd4a, Myh8, Gsta3, Kcnk12, Inhca, Cd79a, LOC552901, 4933401L05Rik, C130070B15Rik, Mal2, Fbp2, Slc13a4, Gemin4, Aqp5, H2-Q10, Lrg1, Plscr2,
Pinx1, Vgll3, Padi4, Npy2r, Fgb, Plg, Copz2, 9130022E09, Cyp2e1, Tamm41, Tsacc, Chi3l1, Ifitm6, 3930401B19Rik, Acsm3, Spib, Chst1, Amfr, Cyp2c70, Slc27a3, LOC100048884, Sc5d, Btg2, Mettl21e, Dglucy,
Fmod, Sec24d, Akr1c12, Pemt, Osgin1, Sp5, Krt84, Cyp2c29, Itih4, Hbb-y, Adam12, B830012L14Rik, Sult2a2, Mmp9, Ambp, Plk3, Mrps18b, Apof, Pla2g12a, Adrb1, Vtn, Azgp1, Prr29, Adamtsl4, Wipf3,
Evi2a, Tctn2, Ugt2b35, Zbtb22, Serpina1b, Alb, Prcd, Cirbp, 2810040C05Rik, Pnpo, Cd5l, Tmem97, Fetub, Pcolce, Cttnbp2nl, Myh3, Atf5, BC100530, Nfe2, Adh4, Cyp3a25, 2610306M01Rik, Pcolce2, St6galnac2, C2,
Ptgs1, Gm12264, Lactb, Cd74, Gc, Mbl2, Rabl2, Apoa2, Gpc1, Cfi, F13b, B3gnt9, Ces1f, Gulo, Kng1, Cyp2d26, Orm1, AW556556, Abcc9, Lrrn3, LOC100505027, Lamc2, Cpt1c

Set: Perfluorooctanoic Acid 9554 mouse GSE13044 sample 3518
Study: GSE13044
